Gene list: CRCGN008_HEPG2_24H:H22
Species: Homo sapiens
Database: Harmonizome dataset Carcinogenome Chemical Perturbation Carcinogenicity Signatures
Description: (2's,6r,7r,z)-7-hydroxy-3',6,7,14-tetramethyl-2,9-dioxa-14-azaspiro[bicyclo[9.5.1]heptadec[11]ene-4,2'-oxirane]-3,8,17-trione 2.49 um perturbation at 24 h in HEPG2 (Carcinogenome)
Set type: small molecule perturbation
Association: gene-small molecule perturbation associations by differential expression of gene following small molecule perturbation
Measurement: gene expression by L1000 assay

Increased expression (30):
- INPP4B (inositol polyphosphate-4-phosphatase type II B)
- HERC6 (HECT and RLD domain containing E3 ubiquitin protein ligase family member 6)
- ARL4C (ARF like GTPase 4C)
- HLA-DRA (major histocompatibility complex, class II, DR alpha)
- NMU (neuromedin U)
- ABHD6 (abhydrolase domain containing 6, acylglycerol lipase)
- SSBP2 (single stranded DNA binding protein 2)
- KIFBP (kinesin family binding protein)
- TIAM1 (TIAM Rac1 associated GEF 1)
- RRS1 (regulator of ribosome synthesis 1)
- MAP7 (microtubule associated protein 7)
- EZH2 (enhancer of zeste 2 polycomb repressive complex 2 subunit)
- MAMLD1 (mastermind like domain containing 1)
- NSDHL (NAD(P) dependent 3-beta-hydroxysteroid dehydrogenase NSDHL)
- TXNL4B (thioredoxin like 4B)
- SRC (SRC proto-oncogene, non-receptor tyrosine kinase)
- CYCS (cytochrome c, somatic)
- BAMBI (BMP and activin membrane bound inhibitor)
- GPATCH8 (G-patch domain containing 8)
- TNIP1 (TNFAIP3 interacting protein 1)
- USP6NL (USP6 N-terminal like)
- RFC5 (replication factor C subunit 5)
- MMP1 (matrix metallopeptidase 1)
- NAE1 (NEDD8 activating enzyme E1 subunit 1)
- EMD (emerin)
- FCER1A (Fc epsilon receptor Ia)
- CRK (CRK proto-oncogene, adaptor protein)
- MSN (moesin)
- CCNF (cyclin F)
- CPA4 (carboxypeptidase A4)

Decreased expression (31):
ST6GALNAC2, CCNB1, TIMM9, C2CD5, CNDP2, PCNA, CASP7, IARS2, ALDH1A1, SLC25A13, FIS1, FASTKD5, ICAM3, CCNB2, RRP12, OXA1L, IDH1, RFC2, LOC124907782, ACAA1, PECR, TBXAS1, FBXL12, VILL, PRPF4,
LILRA5, CYB561D2, HSD17B3, ALX4, BMPR1B, CCDC170
